Set: CPC013 ASC 24H-c8273-10.0
Species: Homo sapiens
Database: Enrichr library LINCS L1000 Chem Pert
Set type: genes differentially expressed after treatment with a drug or compound
Resource: https://clue.io/

Up-regulated or higher (92):
- ABL2 (ABL proto-oncogene 2, non-receptor tyrosine kinase)
- ACVR1B (activin A receptor type 1B)
- AIF1 (allograft inflammatory factor 1)
- ALDOA (aldolase, fructose-bisphosphate A)
- ALG6 (ALG6 alpha-1,3-glucosyltransferase)
- ANAPC5 (anaphase promoting complex subunit 5)
- AP2S1 (adaptor related protein complex 2 subunit sigma 1)
- ATF1 (activating transcription factor 1)
- ATF4 (activating transcription factor 4)
- AVEN (apoptosis and caspase activation inhibitor)
- AVP (arginine vasopressin)
- CACNA1D (calcium voltage-gated channel subunit alpha1 D)
- CACNA1F (calcium voltage-gated channel subunit alpha1 F)
- CAND1 (cullin associated and neddylation dissociated 1)
- CAND2 (cullin associated and neddylation dissociated 2 (putative))
- CD40 (CD40 molecule)
- CDC25B (cell division cycle 25B)
- CDC45 (cell division cycle 45)
- CDK4 (cyclin dependent kinase 4)
- CDV3 (CDV3 homolog)
- CDY1 (chromodomain Y-linked 1)
- CLEC1B (C-type lectin domain family 1 member B)
- COL11A1 (collagen type XI alpha 1 chain)
- CTNNAL1 (catenin alpha like 1)
- CYLD (CYLD lysine 63 deubiquitinase)
- CYP2R1 (cytochrome P450 family 2 subfamily R member 1)
- DDX23 (DEAD-box helicase 23)
- DDX31 (DEAD-box helicase 31)
- DHRS12 (dehydrogenase/reductase 12)
- DNAJC22 (DnaJ heat shock protein family (Hsp40) member C22)
- DSTNP2 (DSTN pseudogene 2)
- EEF1E1 (eukaryotic translation elongation factor 1 epsilon 1)
- ERAP1 (endoplasmic reticulum aminopeptidase 1)
- ESYT1 (extended synaptotagmin 1)
- ETAA1 (ETAA1 activator of ATR kinase)
- FAM182B (family with sequence similarity 182 member B)
- FAM53B (family with sequence similarity 53 member B)
- FASTKD2 (FASTK mitochondrial RNA regulator 2)
- FH (fumarate hydratase)
- FN1 (fibronectin 1)
- GAA (alpha glucosidase)
- GAPVD1 (GTPase activating protein and VPS9 domains 1)
- GCAT (glycine C-acetyltransferase)
- GET3 (guided entry of tail-anchored proteins factor 3, ATPase)
- GNG13 (G protein subunit gamma 13)
- GNL2 (G protein nucleolar 2)
- GTF2E2 (general transcription factor IIE subunit 2)
- GUCY1B1 (guanylate cyclase 1 soluble subunit beta 1)
- GUCY1B2 (guanylate cyclase 1 soluble subunit beta 2 (pseudogene))
- HADHA (hydroxyacyl-CoA dehydrogenase trifunctional multienzyme complex subunit alpha)
- HNRNPH3 (heterogeneous nuclear ribonucleoprotein H3)
- HRC (histidine rich calcium binding protein)
- HRH3 (histamine receptor H3)
- HUS1 (HUS1 checkpoint clamp component)
- IDH1 (isocitrate dehydrogenase (NADP(+)) 1)
- IDH2 (isocitrate dehydrogenase (NADP(+)) 2)
- IFIT2 (interferon induced protein with tetratricopeptide repeats 2)
- IFNA14 (interferon alpha 14)
- IFT122 (intraflagellar transport 122)
- IFT74 (intraflagellar transport 74)
- IFT81 (intraflagellar transport 81)
- IQCK (IQ motif containing K)
- ITGAE (integrin subunit alpha E)
- ITGB4 (integrin subunit beta 4)
- ITGB5 (integrin subunit beta 5)
- JPT2 (Jupiter microtubule associated homolog 2)
- KCNA10 (potassium voltage-gated channel subfamily A member 10)
- KCNA2 (potassium voltage-gated channel subfamily A member 2)
- KCNF1 (potassium voltage-gated channel modifier subfamily F member 1)
- KIAA0509
- KIAA0753 (KIAA0753)
- KRT31 (keratin 31)
- MEST (mesoderm specific transcript)
- MYO9B (myosin IXB)
- NFATC4 (nuclear factor of activated T cells 4)
- NOX4 (NADPH oxidase 4)
- NR4A3 (nuclear receptor subfamily 4 group A member 3)
- NTRK2 (neurotrophic receptor tyrosine kinase 2)
- OASL (2'-5'-oligoadenylate synthetase like)
- PMM2 (phosphomannomutase 2)
- PTK2B (protein tyrosine kinase 2 beta)
- SMC1A (structural maintenance of chromosomes 1A)
- SPAG7 (sperm associated antigen 7)
- SPATA6 (spermatogenesis associated 6)
- STIMATE (STIM activating enhancer)
- STK10 (serine/threonine kinase 10)
- SYNRG (synergin gamma)
- SYTL2 (synaptotagmin like 2)
- TASL (TLR adaptor interacting with endolysosomal SLC15A4)
- TMED10 (transmembrane p24 trafficking protein 10)
- TMEM94 (transmembrane protein 94)
- TP53BP1 (tumor protein p53 binding protein 1)

Down-regulated or lower (76):
CLDN15, ACTB, ATP8B4, CDC16, RBM15B, DUSP3, CD86, BHMT, ALDH7A1, ZZEF1, ADSS2, FOSL1, TIMM17B, ARIH1, SLC29A1, GRID2, ACSF2, SLC27A3, CCDC81, MYL9, CPNE6, LAGE3, ATP8A1, GPATCH3, BAD,
C11orf71, GRK3, THAP11, DMWD, ADD3, LINC01565, XBP1, ASF1A, EPOR, C2CD2, TBC1D1, CES3, SLC14A2, AMD1, CAP2, ALG12, PRCP, CLCNKB, GNA11, GRN, ACAA2, PTPN21, BCAR3, BCR, BTN3A1,
CDKL5, ADCY2, ARHGAP35, CNOT4, BMP10, ARHGAP25, ZSCAN12, CYP51A1, CEP97, AAGAB, DAXX, ACKR4, PRR16, CD3E, GFI1B, BHLHE40, STAT5B, SLC5A6, KLHL26, IGFBP1, ATP9A, ASRGL1, DEGS1, MARS1, ADAM5,
SNCA
